CPC006 HT29 24H-BRD-A31107743-0.09
Homo sapiens, Enrichr library LINCS L1000 Chem Pert

Set type: genes differentially expressed after treatment with a drug or compound
Resource: https://clue.io/

Up-regulated or higher (181):
ABCB6, ABR, ACTN2, ADCYAP1, ADGRD2, ADH1B, ADH5, AK2, AKR1C2, ALDH7A1, ANG, ANKRA2, ANP32A, APEH, APOA4, APOC4, APOE, ARHGAP33, ARHGAP35, ARHGEF3, ASGR2, ASRGL1, ATP11B, ATP2A3, BIRC2,
BRD3OS, BTF3P11, BUB1, C2CD5, C5, CALM1, CAPN9, CASP10, CASP6, CAT, CAV2, CAV3, CBFA2T2, CBFA2T3, CBLL1, CCDC144A, CCDC87, CCL25, CCNA2, CDC14A, CDH3, CDHR1, CDKL1, CELSR3, CEP76,
CFH, CFP, CHEK1, CHEK2, CHRM3, CLN5, CNTN1, COLEC10, COLGALT2, COPS7A, CORIN, CORT, COTL1, CPD, CRBN, CRTAC1, CSDE1, CSF2, CSTF2, CTBP2, CYP2E1, DAG1, DAPK1, DARS1, DCAF10,
DCAF11, DCK, DCTN5, DCUN1D4, DENND2D, DGLUCY, DIO3, DMRT1, DNAH9, DNMT3L, DPM2, DSG1, DTX3, EDEM3, EN1, ENPEP, EPN2, EPOR, ERLIN1, ESR2, ETV2, EZH1, F5, FBN1, FBXO11,
FBXW11, FDFT1, FLNA, FLT1, FNDC3B, FOXE1, FOXO4, FSCN1, FUBP1, GAR1, GCFC2, GDI2, GNAI2, GPR161, GRM4, GRM7, GTF2H2B, GTSE1, HBB, HCG9, HCRTR2, HDAC1, HDAC5, HLA-B, HLF,
HMGN4, HNF4G, HNRNPH2, HPRT1, IDUA, IPO9, JPT2, JUN, KLHDC2, LINC03124, MAIP1, MARS1, MOG, MPC2, MPIG6B, NABP1, P2RY13, PACSIN3, PDLIM1, PKP3, PLS1, PNKP, POLD4, PPFIBP2, PPIA,
PRKAG2, PROS1, RASGRP2, RHOV, RPA2, RTN3, SDHAF3, SLC27A3, SMC1A, SNCA, SPACA9, STIMATE, STXBP2, TAX1BP1, TBC1D1, TCF21, THAP11, TIGAR, TMEM39B, TNK2, TOP2A, TPM1, TRIM13, TRMO, TRPV6,
UTP25, VAV3, VIPAS39, VWA7, ZC3H7B, ZNF821

Down-regulated or lower (175):
GFI1B, DUSP3, HIVEP2, EPHA4, ALOX12B, CNIH1, GUCY1A2, WNT6, OXCT1, ANXA5, ALAD, BUB1B, CYFIP2, SEC61A2, ANXA3, CNOT4, CD84, PTPRC, GPLD1, PSME2, HAMP, NENF, FRAT2, CENPA, CCNK,
PRKACA, GSTA1, ARL1, ARSB, DNAAF1, FOLH1, GTF2A1, DYRK1B, NRAS, CLDN11, ASB8, CASKIN2, FERMT2, IL16, ESRRA, GOLPH3, ARHGAP25, ANKRD2, RBM6, CHML, DBN1, GABRG2, CES3, AHCYL2, DR1,
GPX7, EIF4G1, CHD9, ADAMTS7, ZC2HC1C, HSPA1A, ACTR5, BCL6, CD47, ALPL, KAT8, SACK1E, GPATCH3, ADAM5, AKTIP, CDC123, ARID3B, CD86, DLX4, PIP4K2B, COL5A1, EPO, NOP14-AS1, GUCA2B, NCK2,
CHRNA4, CDKL5, CACNA1I, CHN2, CRYAB, STAT5B, BDH2, ENPP1, FXYD3, COX6A1, CIAO3, CAPRIN1, CALML4, GRIA3, DEGS1, SLC37A4, CACNB1, LAGE3, FXYD5, ATP5MJ, CETP, APAF1, ITIH4, FAM13A, WASF3,
LBR, DNPH1, FAM215A, GAS7, AP4S1, CTSE, GNB3, ALOX12, KNOP1, COL4A6, AMD1, ELMO1, FKBP14, DPY19L2P2, ARMC8, AP1M2, CDC14B, JMJD6, KIF14, COQ7, AUH, GK, ADRB2, RECK, ANKRD36BP2,
GPR25, BRD3, ITGB5, TIMM17B, LSR, CAPN3, HMGCS1, CLDN9, ASB1, ANKLE2, EIF4EBP1, FGFR1, CXCL1, ADGRE3, BABAM2, FCAR, H2AC8, RPN1, DTNA, TFDP1, HAVCR1, ACAD8, HSP90B1, NALF2, CCNC,
BTF3, IL1R1, LINC01558, DOT1L, EGFR, EXOSC2, CD6, ACTB, ADGRA2, SATB1, BCAR3, DAXX, ASTN1, EED, TENT5A, ATP6V1D, HROB, FGFR2, CDC14A, ADCY1, CDC16, ANKRD1, CDH18, ADAP1, DNASE1L1
